# GPR101 knockdown 96h HA1E

Organism: Homo sapiens
Source: Enrichr library L1000 Kinase and GPCR Perturbations
Set type: genes differentially expressed after knockdown, knockout, mutation or overexpression of the named gene
Resource: https://clue.io/

Up-regulated or higher (300):
ABCC8, ADAM18, ADAM8, ADAMTS12, ADAMTS6, ADCYAP1R1, ADGRB3, AFG2B, AIRE, AJAP1, AKAP11, ALAS1, ALLC, ALX4, ANKRD11, ANO1, AOC4P, AQP6, ARHGAP35, ARSB, ARSD, ASGR1, ATP8B3, ATRX, AVP,
BMP4, BRCA1, BRDT, BTNL8, CA5BP1, CADM3, CALCR, CARTPT, CATSPERG, CCT8L2, CDIP1, CDK5RAP1, CDKL3, CEP41, CHRNA6, CHRNB3, CLCN2, CLDN14, CNOT4, CNTN2, COLQ, CPA1, CPNE7, CRACDL, CSTA,
CTAGE11P, CUL3, CYLC2, CYP17A1, DAPK2, DDR1-DT, DHRS12, DHX16, DKFZP434C153, DKFZP547G183, DLGAP2, DNAH17, DNAJB14, DRD1, DTNA, DUX4L8, DYM, DYRK3, E2F2, EDA, EEA1, EEF1AKMT2, EIF2B5, EMSY, EPN3,
EPYC, ERC2-IT1, ESRRB, ETV5, ETV6, FAABTP, FAM106A, FAS, FLJ20712, FLRT1, FOXE3, FOXL1, FTCD, FYN, GABRA2, GABRG2, GABRQ, GADD45GIP1, GART, GIPR, GJA9, GLI2, GLUD2, GOLGA8G, GPR22,
GPR25, GPR63, GPR75, GPX5, GRIK5, GRIN2A, GRM5, GSTT1, GTPBP2, HCG4, HELLS, HESX1, HIF3A, HLA-A, HLA-DRB6, HNF1A, HOOK2, HOXB5, HOXB6, HS3ST3B1, HTR4, HTRA1, IKZF3, IL9R, INPP5B,
ITGAM, KANK1, KCNA3, KCNMA1, KCTD3, KHDC4, KHDRBS2, KHNYN, KLF17P1, KLF3-AS1, KLHL20, KLHL35, KMT2D, KPNA1, KRT32, L3MBTL1, LARS2, LAS1L, LDHAL6B, LENEP, LGALS13, LIN28A, LINC00260, LIPF, LOC100093698,
LOC441204, LPAR2, LPAR4, LPL, LST1, LY6G6E, MAGEA6, MAGEA8, MAGEL2, MARCHF1, MCF2, MEP1B, MFAP1, MOG, MORC1, MSH4, MTAP, NAALADL1, NBR2, NEURL1, NF1, NPBWR2, NR0B1, NR3C2, NR4A3,
NRF1, NTNG1, OBI1, OPA1, OR1F2P, OR2H1, OR3A1, OR51E2, OR7E156P, OSBPL2, OTOF, PACSIN3, PAX1, PCDHA10, PCDHB6, PCDHGA9, PCYOX1, PDE9A, PHACTR1, PHAF1, PHEX, PIK3R3, PIKFYVE, PIWIL2, PLAAT1,
PLOD3, PMS2P4, PODNL1, POLG, POLR1B, POLR2J4, POLR3K, PPARD, PPFIA2, PPP2R2B, PRAMEF12, PRDX2, PRIM2, PRKG1, PROX1, PSMB2, PSME2, RAB3GAP1, RALYL, RAPGEF5, RBBP9, RBM26, RBX1, RHBDL1, RIT2,
RNF17, RPE65, RPS2P45, S1PR2, SCIN, SCN11A, SCYL3, SDK2, SLC34A1, SLC5A1, SLC66A3, SLC6A11, SLC6A7, SMCHD1, SMPD3, SNAI2, SNCG, SOCS1, SOCS7, SORBS2, SOS1, SOX30, SP2, SPOCK3, SPTBN5,
SSX5, STEAP4, STON1, STRN3, SUGP1, SYNJ1, TACR3, TAF4B, TAF7L, TAS2R13, TAS2R3, TAS2R8, TBC1D30, TBX1, TCFL5, TEAD3, TEP1, THRA, THRB, TLL2, TMA16, TMEM144, TMF1, TNFRSF10D, TOX3,
TRIM23, TRIM24, TRIM46, TSC2, TSSK1B, TTLL5, TUB, ULK4, USP46, VAMP4, XYLT1, YIPF5, ZBTB1, ZC3H7A, ZC3H7B, ZCCHC4, ZFTA, ZNF154, ZNF200, ZNF221, ZNF287, ZNF45, ZNF500, ZSCAN32, ZXDC

Down-regulated or lower (300):
ABHD11, ACADVL, ACO2, ACP5, ADAM20, ADAP2, AGFG1, AHNAK, AK1, AKAP7, ALG12, ALPK3, ANK1, ANXA7, APBB1, APOL2, ARL5A, ARMCX3, ASAP1, ASIC4, ATAD3A, ATG13, ATG14, ATOSB, ATP5PF,
ATXN10, B4GALT7, BCL2, BIN3, BLTP2, BLVRA, BMP8B, BRF1, BTN2A3P, C11orf16, C2CD5, C6orf47, CACNA1S, CACNG1, CALR, CARMIL1, CASC3, CBX5, CCDC25, CCDC28B, CCDC85C, CCNB1IP1, CCT7, CD53, CD58,
CDC20, CDK3, CDKL2, CDKN2B, CDR2L, CENPA, CFAP410, CIZ1, CLCN1, CLN6, CLSTN3, CNGA1, CNNM3, COASY, COG2, COG4, COPZ1, CPN1, CRH, CROCC, CRYGB, CSK, CSN1S1, CST8, CTF1,
CTPS2, CUL7, CWC25, DBR1, DCLRE1B, DDX3X, DDX50, DGCR11, DIMT1, DKC1, DLEC1, DLEU1, DLG4, DNPH1, DOHH, DOLK, DOLPP1, DPF1, DPH5, DYRK1B, EHBP1L1, EIF2S1, ELAVL3, EPB41L4A, ERCC6L,
ERP44, EXOSC4, FAM66D, FIS1, FLJ21369, FOLR2, FOXP3, FSCN1, FSD1, FUZ, FZD7, G6PC3, GABRG3, GCAT, GCGR, GDPD2, GLP1R, GMEB2, GNAI2, GPBP1L1, GTF2F1, H2BC15, HAB1, HAUS5, HCFC1,
HGC6.3, HOXB3, HSD17B8, HSP90AA1, HTR6, IFNAR2, IGF1R, IGLV6-57, IL11, INTS3, INTS9, IQCC, IRGQ, ISCA1, JPT2, KCNQ1DN, KCTD2, KCTD7, KIAA0232, KIAA0586, KIF1C, KIFC1, KIFC3, KIR3DL3, KIT,
KLHL25, KRT2, KSR1, LIM2, LMCD1, LOC100507630, LOC399904, LOC79999, LOC80054, LORICRIN, LRP10, LSM14A, MAN2A2, MAPK13, MASP1, MDH1, MDH2, MMP24, MMP25, MRM3, MRPS16, MSL3, MTMR8, MUC1, MUL1,
MVP, MYC, NAP1L4, NCLN, NDUFA9, NKTR, NME7, NMRK2, NPPA, NPR1, NUDCD3, NUDT13, NUP160, OAZ2, ODR4, PACS2, PAOX, PARG, PARP2, PBLD, PCNX2, PDCD1, PEA15, PER1, PEX16,
PFDN1, PFKFB3, PHLDB1, PLEKHM2, POLDIP2, POLR3E, PPIC, PPP4R3B, PRKAA2, PRKRA, PRSS53, PSMD11, PTCD3, QTMAN, QTRT1, RAB13, RASSF1, RFK, RMND5B, RNF126, RNPS1, RPL39, RPL5, RPL6, RPP30,
RPS23, RPS6, RRN3P1, RRP15, RUFY3, RUVBL1, SCAF11, SEMA3A, SEMA4G, SFRP5, SHBG, SIL1, SIM1, SIRT5, SLC18A1, SLC19A2, SLC25A10, SLC25A11, SLC25A3, SLC39A1, SLC41A3, SLC4A1, SLC67A1, SLC7A10, SLFN12,
SNAPC2, SNRNP70, SNRPB2, SNX17, SPAG8, SPTLC1, SRSF7, SSB, STK11, STRAP, SULT2B1, SURF1, SYNGR3, TBC1D9, TBX19, TBX5, TBX6, TBXAS1, TFAM, TGM2, TMED7, TMED9, TMEM127, TOMM22, TPMT,
TPSD1, TRGV5, TRIM16, TSC22D4, TSPAN4, TSSC4, TXNRD3, UBE2C, UBTF, UNC93B1, WDR43, WIPI2, WRN, YY2, ZBTB17, ZKSCAN3, ZNF142, ZNF205, ZNF212, ZNF219, ZNF234, ZNF335, ZNF675, ZNF76, ZSCAN5A
